# BRD-K90157100

Organism: Homo sapiens
Source: Harmonizome dataset LINCS L1000 CMAP Chemical Perturbation Consensus Signatures
Set type: small molecule perturbation
Association: gene-small molecule associations by differential expression of gene following small molecule perturbation
Measurement: gene expression by L1000 assay

Increased expression (186):
TIMP1, NCBP2, FTSJ1, ZNF460, HSD17B3, SPAG7, LTBP2, COG4, HPS5, MAPK9, SCAF8, STEAP3, CCDC22, PARVA, WNT2B, DNASE1L1, SART1, CPT1A, LARP7, PTPRU, ADH7, DHX38, CLASRP, DDX52, BRD7,
ZNF587, SENP3, BAZ1A, TNIP3, ARNT, PHACTR4, TP53I3, ZFY, KAT5, PDAP1, SEPTIN11, KHDRBS1, QSER1, TNNC1, TBCB, DCPH1, ADIRF, ID1, GRB14, CFLAR, PRICKLE3, TRIM22, BCKDHA, TCP11L1, ZBED5,
HCG9, PEA15, ORC2, RUFY1, SRSF4, RNF32, PRCC, TNR, SSTR4, SLFN12, SNX17, PEF1, NISCH, NUDC, PLAAT1, GPKOW, ACTA2, ARHGAP24, DPP3, SYNC, HDAC6, BEND5, NSD1, GPN2, SMARCA5,
CBX1, CKMT2, POGK, CCT6A, PRKY, ZNF232, MBTPS1, MCCC1, CCDC68, GNL2, KLHL12, LY6G6D, POU4F1, PRPF40A, PARP1, PAK4, B3GALNT1, PAK2, CYTH2, DDAH2, PLP2, TMPRSS4, CNOT6, GOLIM4, CARTPT,
SENP6, RNPEP, TWSG1, GABBR2, HNRNPH3, BUB1B, CPSF4, ETFB, GABPB1, GSTM5, PDCD2, MECR, WDR77, DCPS, BIRC5, TRIM13, POLA2, RRP8, LOXL1, PLAGL1, HNRNPAB, FCN3, EXOSC7, RANBP9, IL21,
COPS6, HMGCL, SLC4A1AP, SLC9A8, BICD2, FAM20B, CDV3, HOXB6, HSBP1, GTF3C5, TGOLN2, FKRP, BDH1, MACROH2A2, YEATS2, TCEAL4, WSB2, RBM15B, COX7A1, OSBPL11, CA1, MAPKAP1, MED1, SCGB1A1, F11,
CHERP, PSG5, FAAP24, CCNO, SMAGP, LMNB1, IMMT, USP39, YTHDF2, TOR3A, LSG1, PCYT1A, PACS1, CTNNA1, SON, RNF138, ARAF, NUDT3, PAFAH1B2, HCP5, KDM1A, EPS8L2, MAP3K5, ELP3, LRRC36,
ANXA6, PSMD5, DMC1, PELP1, DNAJC17, APOBEC3C, FGF5, PTPN14, SH3TC2, PTGIR, EYA2

Decreased expression (260):
XIC, SSBP2, PDGFD, KLRB1, TRIM17, H2AC25, IL2RG, CTSW, RPS28, CD160, AGAP2, TIMM22, GNLY, TXN2, BMAL1, CCSER2, NECAB2, PPP2R5D, KCTD5, GPRC5C, APBA2, SRPK2, WWOX, MLF2, FAM110D,
CORO1A, KIF20B, POLR1D, PLVAP, ATP8A1, KRT31, ATG2A, FCER1G, SULT4A1, CD3E, GNA12, EFR3A, PIK3C2B, SSX3, CXCR1, KBTBD11, PTGDR2, CPA2, MIPEP, PHYHIP, KDM4C, NUDT7, FBRS, FOXO3, GPR162,
NKG7, PTPRD, CPVL, GDF2, RORA, GPR65, MCOLN1, ATP11B, EPHA4, GALK2, IGSF1, MAPKBP1, BBLN, CD8A, PDE4D, AASS, NUBP2, TIMM44, TMEM184B, VPS11, HOOK2, EVL, NR4A3, TEK, MYOG,
UGT2A3, SMPDL3A, BBOX1, GGA1, CD2, IL1B, KLRK1, ECE2, DUSP8, UNC5B, INHA, ISCA1, IGF2BP1, DPP6, TENM1, H1-0, SLC9A5, ACBD4, C1QTNF3, CD3G, UBB, LTK, MST1, CLSTN3, P4HTM,
TTC38, CWH43, TMED3, ACSBG1, AGRN, DYNC2H1, IQGAP2, MYL1, RTL8C, FER, CAPRIN2, CD6, ST3GAL5, IL1RAPL1, SLC9A2, NECTIN3, HDC, ASAH1, ABHD17A, ARSF, ATP2B1, SLC9A1, IL2RB, ZFC3H1, SHARPIN,
MAP2K5, G6PC2, H1-6, ASMT, GRM3, PRUNE2, OSTM1, FASLG, MPPED2, PSD, SEMA6C, SCN2B, RNF123, CCL11, CRY1, RASAL1, UQCR11, HHIPL2, ANKRD28, PECR, MATK, EDNRB, CDH4, TSPAN12, REXO2,
HSD3B1, SLC22A13, PWWP3A, ARVCF, RND1, MICU1, VAMP2, ARHGDIB, SPINK2, PRR5, SPEN, PPP2R2B, NNAT, GATA6, SLC25A23, PPP1R14D, EPN2, GLB1L2, AFP, OAT, COX6A1, INTS13, ADGRE5, PKIG, IFI6,
CD247, BRME1, TCF15, CCL27, ZFX, WDTC1, RGS2, CDK17, CD28, PRLR, LYPD1, WHRN, RAP1GAP, CNNM4, MCUB, UBTD1, MINDY1, GZMA, NFE2L2, MAST2, SPOCK2, FCGR3B, SCO2, KCNMB2, SCGN,
SAMD4A, GPRASP1, GNA11, ATP6V0E2, PPARGC1A, ADM2, UQCR10, TMEM59L, LETM1, EGOT, PINLYP, SLCO4C1, SETD2, PXMP4, KLF1, TYROBP, CORO7, SST, CASP9, LSR, CLDN6, SLC5A1, ALK, FAM234B, KCNAB3,
SELPLG, PDZK1IP1, PPP3R1, ENOX1, TJAP1, CCL5, LCT, REG1A, APOC1, H2BC13, HSPA12A, PPFIA3, ZNF331, SETD3, KYAT1, TEX10, SLC11A2, SPSB3, PMEL, SLC39A1, LCP1, DENND2A, SHQ1, SLC25A17, SLC4A4,
STXBP1, JOSD1, PRDM1, MOSPD1, PIAS1, BCL2A1, SGMS1, BRD7P3, REEP2, OTOR
